Imprinted Genes Expressed In Rostral And Caudal Serotonergic Neurons PMID20071532
Mus musculus, Enrichr library HDSigDB Mouse 2021

Study: PMID:20071532
Set type: gene signatures collected for Huntington's disease research
Resource: https://www.hdinhd.org/

Genes (38):
Asb4, Calcr, Cd81, Cdkn1c, Commd1, Copg2, Ddc, Dhcr7, Dlk1, Gabrb3, Gnas, Grb10, Igf2r, Impact, Kcnq1ot1, Lrrtm1, Magel2, Mcts2, Meg3, Mest, Mir675, Mkrn3, Nap1l4, Nap1l5, Ndn,
Nnat, Peg3, Plagl1, Prim2, Sdhd, Sgce, Slc22a3, Snrpn, Snurf, Tssc4, Ube3a, Usp29, Xist
